Gene set: Mswi Smarcb1 Smarcb1-Null Settings GSE124903 2
Species: Homo sapiens
Database: Enrichr library RNAseq Automatic GEO Signatures Human
Study: GSE124903
Set type: genes differentially expressed between conditions of a GEO RNA-seq study

Up-regulated or higher (249):
ABCG1, ABCG2, AC002398.9, ACSL5, ADAM9, ADAMTS1, ADAMTSL5, AGFG2, AL589743.1, ALPG, AMIGO2, ANKRD2, ANKRD20A9P, ANKRD29, ANXA4, ANXA6, ARHGEF3, ASAH1, ATP7B, ATP8B1, B2M, BAMBI, BDNF, BHLHE40, BIRC7,
BP-21264C1.1, C12orf75, CCDC81, CCDC9B, CCL25, CCR1, CCRL2, CCS, CD68, CD70, CDKN1A, CEACAMP11, CHD5, CLEC11A, CLN3, COL3A1, CP, CPNE5, CPPED1, CRYGC, CSDC2, CSRP1, CTSF, CTSO, CYBRD1,
DCSTAMP, DDX3Y, DGLUCY, DLX4, DRAM1, DSP, DUXAP8, DUXAP9, ECM1, EDEM2, EIF1AY, ELOB, EMP1, EPS8L3, ERAP2, ERO1A, ETHE1, EXTL1, F2R, F2RL1, F2RL2, FAM110B, FGF11, FHL2, FMO4,
FPGT, FTH1, GKN2, GM2A, GPD1L, GPRC5A, GRN, GSG1, GSTM5, GSX2, GYS1, HIBADH, HLA-B, HOXA10, HOXA11, HOXA7, HOXA9, HOXB13, HOXB4, HOXC10, HOXC11, HOXC13, HOXC4, HOXC6, HOXC8,
HOXC9, HOXD1, HOXD3, HOXD8, HSD17B11, IDUA, IFI35, IL20RB, IL32, INPP4B, IRAG1, ITGA11, ITGAV, KCNE4, KCNJ16, KDM5D, KREMEN2, KRT75, KRT80, LACTB, LAMA3, LGALS3, LGALS8, LLNLR-285B5.1, LPIN3,
LRP10, LY6K, MAP9, MBL2, MITF, MLLT6, MOSPD1, MR1, MROH1, MS4A6E, MTUS1, MYL12B, MYLK3, MYOC, NABP1, NBEAP3, NEK9, NEU1, NEURL1, NEURL3, NLGN4Y, NTN4, NUPR1, NXPH3, OLR1,
OR2I1, OSGIN1, PAQR8, PCYT1A, PDE8A, PEG3, PITX1, PKD1L2, PLAC8, PLP2, POC1B, PPP1R3C, PRAC2, PRAMEF14, PRAMEF2, PRCP, PRKAG2, PSG1, PSG10P, PSG11, PSG2, PSG3, PSG4, PSG5, PSG6,
PSG7, PSG8, PSG9, PVR, RAB32, RFTN1, RHOBTB1, RNASEK, RNASET2, RP11-119J18.1, RP11-241F15.1, RP11-241F15.7, RP11-395L14.13, RP11-515E23.1, RP11-597A11.4, RP11-794P6.2, RP5-860F19.8, RPLP0P2, RPS4Y1, RWDD2B, S100A2, SAA1, SAT1, SEC23A, SLC13A4,
SLC16A3, SLC20A2, SLC6A17, SLMAP, SMARCB1, SNX18P12, SNX18P13, SNX18P25, SNX18P26, SPAG16, SPARC, SPATS1, SPP1, SSPN, STING1, SUSD5, SYNM, TBC1D3C, TDO2, TGFB1, TGM2, TLN2, TM4SF1, TMBIM1, TMEM178A,
TMEM52B, TMSB4Y, TNF, TNFSF9, TNIP1, TP53TG3D, TRABD2A, TRIM55, TRPV2, TSEN34, TSPAN10, TXLNGY, TXNRD1, TYK2, UGCG, USP9Y, UTY, VDR, VMP1, XRCC4, ZFY, ZG16B, ZNF667, ZNF717

Down-regulated or lower (250):
PLPP3, TCF3, CSDE1, SCG5, NPIPB15, NR6A1, RBM8A, H3-3A, BTF3L4, SECISBP2, HMGB1, TLE1, PLK1, CDC7, RPRD2, SMARCC1, ATP1B2, HNRNPD, PHF3, PTPRK, ZNF532, DTL, CECR2, ZNF826P, ENTREP2,
KIF15, ZNF354C, ZNF43, PTBP2, ANP32E, FEM1B, ADGRA3, LMO4, TNRC6A, RBBP4, PRKD3, POGK, SMC3, ANGEL2, SUPT16H, ZMYM2, TEAD2, EXOSC8, TNPO1, PLK4, ZNF90, SRSF10, ACVR2B, ANKRD17, AP000347.2,
ITGA7, MAP10, PELI1, ARID2, PRKD1, AP1S2, CTCF, ANKHD1, FANCI, LARGE1, YLPM1, SEPTIN10, KDM1A, SMC1A, NUP133, IGF2BP1, SRSF11, SRRM2, PCYT1B, KNTC1, MAST4, PSIP1, MMP11, CLMN, TPR,
NUDT10, KIF4A, RAD51AP1, CAPRIN1, MCM8, KIF11, DYNLT3, MTMR2, SNRPE, SMG7, NECAB1, SYNCRIP, CHRM3, PRRC2C, ZNF431, HMGN2, IPO9, CDO1, DIAPH2, TSPAN11, TRIM33, SKI, ENAH, DLGAP5, LCMT2,
DEK, ZNF273, FOXP1, CYYR1, ZNF334, SMC4, HDAC2, HNRNPU, DEPDC1, POGZ, TRIM59, ZNF724, SETD5, MKI67, ZNF195, IKZF4, DDX20, MDC1, CENPV, MCM10, RPL3P4, MASTL, MARCKSL1, RP11-1070B7.3, GDI2,
MGA, THRAP3, CENPQ, CHCHD7, GON4L, DDX39B, ZC3H13, CHD1, RBBP7, SRP9, ILF2, SPINK5, DCBLD2, EPDR1, KIF14, NASP, ARHGAP32, SUMO3, SACS, NUCKS1, IREB2, TCERG1, ILF3, ZNF423, ANP32A,
IRS2, PTER, NKTR, CCDC14, PDS5B, LIN28A, CENPU, TMEM98, ZNF721, ZFP69, SIN3A, RANBP1, CEP85, XRCC5, ZNF426, DHX9, KLHL23, STK17B, MED12L, HNRNPDL, ZIC2, TRIM71, DNMT3A, DNTTIP2, ZNF85,
PLEKHO1, ORC1, AGAP4, FSCN1, CABIN1, RNF220, MYCN, MIS18BP1, CENPF, ARHGEF11, RERE, CHD6, ENPP4, NONO, FUS, UTRN, TTK, MTMR9LP, NSA2, AASS, TCF7L2, HAUS6, USP1, RIF1, SLC13A3,
GSTK1, CA8, MIDN, RTKN2, BCAT1, ARID1A, WBP11, THEM4, ZNF502, TENM3, SPEN, SINHCAF, LDB2, RP11-1070B7.2, XKR6, PLAG1, RBMX, PUM1, YBX1, MRFAP1L1, CEP350, MCM7, PRUNE2, FUT4, TOP2A,
ABLIM1, LBR, BRD7, CDK5RAP2, RNF138, PRPF40A, ZNF678, VANGL2, EIF1AX, CACHD1, PARP8, UBA2, CASP8AP2, RP11-382A20.3, HNRNPH1, FAM184A, NDN, ZNF234, BIN1, ZNF121, NUDT21, G2E3, HDGF, TSTD1, SP4
